Organism: Homo sapiens
Source: Harmonizome dataset Tahoe Therapeutics Tahoe 100M Perturbation Atlas
Set type: drug perturbation
Association: gene-drug perturbation associations by differential expression of gene following drug perturbation
Measurement: gene expression by RNA-seq

Increased expression (100):
AKAP12, PLEC, FLNB, IGFBP3, ITGA2, TXNRD1, EGFR, PSD3, EFNA5, TGM2, DOCK5, SMURF1, FTH1, ATP2B4, SMAD3, NDRG1, MBOAT2, APLP2, ATP2B1, ASAP1, DSPP, EXT1, EEF2, SGMS2, TRRAP,
CHST11, ITPRID2, GREB1L, MBNL1, MAP4K4, AKAP13, AHNAK, MPRIP, ASAP2, HSP90AB1, SPTBN1, MYH9, PALM2AKAP2, ARHGAP42, MSN, LOC112694756, MUC17, SEPTIN9, BAIAP2L1, TPM3, EZR, GDA, PPARD, ASPH, FMNL2,
ZSWIM6, RALGPS2, DSG2, PABPC1, SRRM2, UBA6, HMGA2, DIAPH1, PTPN12, UBE2H, ABTB3, POTEF, TRIO, THSD4, YWHAZ, HERC4, CD44, MCL1, UBE2R2, FNDC3B, ITGA6, RASAL2, JMJD1C, KMT2E, CLMP,
LPP, TBC1D8, ERBIN, PHLDA1, NCOR2, ETS1, RICTOR, BNIP3L, ARPC1B, HIVEP2, LMTK2, RUNX1, CDCP1, MYO1E, FOSL1, SVIL, H1-0, HIPK2, MED13L, FLNA, MYOF, KDM2A, BMP6, RAPH1, LHFPL2

Decreased expression (100):
LAMB3, TMSB10, TPT1, CD55, RPL37A, HSPA5, LMO7, WSB1, GAPDH, PLAUR, RPS24, RPLP2, RPS25, RPS3, TMBIM1, RPL34, RPL26, PTMA, EIF1, F3, RPS29, RPL31, RPS8, RPL35A, RPS21,
RPL30, GNAS, RPS27A, HNRNPH1, RPL36A, RPL36, MYL12A, UBE2B, FUT8, RPLP1, HSP90B1, ARL6IP1, RPS12, RBM39, RPL28, RPS13, IER3, MORF4L2, PGK1, RPL11, S100A4, CAP1, ARPC1A, GFPT1, VEZT,
RPS11, RPL38, GCC2, ACTG1, RPS23, IFI6, RPL37, UPP1, RPL12, CALM2, RPL23, RPS20, SEMA4B, NT5C2, FTL, RPL9, KDM3A, RPS16, SEM1, S100A11, RPS15, NR4A1, MARCHF6, RPL27A, HSPH1,
RAD21, CD63, NUDT4, RPLP0, CEACAM5, EPCAM, MYL12B, SDCBP, ZC3H3, TPM4, PTPRN2, S100A10, HNRNPA2B1, RPL32, ARPC2, RPS27, ISG15, EDF1, CD164, NABP1, UBC, NACA, MYSM1, DUSP12, DHRS9

Gene list: Oleic acid_AsPC-1
Oleic acid perturbation in AsPC-1 cell line (Tahoe Therapeutics)
